Organism: Homo sapiens
Source: Enrichr library LINCS L1000 Chem Pert
Set type: genes differentially expressed after treatment with a drug or compound
Resource: https://clue.io/

Up-regulated or higher (13):
- AAGAB (alpha and gamma adaptin binding protein)
- FAM13A (family with sequence similarity 13 member A)
- NPRL3 (NPR3 like, GATOR1 complex subunit)
- RETSAT (retinol saturase)
- NQO2 (N-ribosyldihydronicotinamide:quinone dehydrogenase 2)
- PNLIPRP2 (pancreatic lipase related protein 2 (gene/pseudogene))
- PRDX6 (peroxiredoxin 6)
- MYCBP (MYC binding protein)
- FZD2 (frizzled class receptor 2)
- DUSP7 (dual specificity phosphatase 7)
- IFNA14 (interferon alpha 14)
- BRD3OS (BRD3 opposite strand)
- ARPP19 (cAMP regulated phosphoprotein 19)

Down-regulated or lower (16):
CAMSAP1 TSPAN6 ZRSR2 CPNE3 ADRB3 CASP1 FANCI FGFR2 ANXA11 DDX23 ARHGEF18 ASAP3 CEACAM5 EXT1 CCDC92 DNAL4

Gene set: CPC005 MCF7 6H-piribedil dihydrochloride-10.0
